# CPC003 HA1E 24H-bumetanide-10.0

Organism: Homo sapiens
Source: Enrichr library LINCS L1000 Chem Pert
Set type: genes differentially expressed after treatment with a drug or compound
Resource: https://clue.io/

Up-regulated or higher (99):
BNIP3, IGHMBP2, LAMP2, CDH3, ZNF787, PKLR, GAPDH, BICD2, KCND3, PGAM1, IL16, LDB3, LAMC3, FBXO11, H2BC8, CD4, IGHM, PDE4DIP, TBC1D1, NR4A2, SNX11, SPICE1, RNF167, TIMP3, SPIDR,
ZBTB24, CAD, MOG, RPA1, ZNF79, MPP3, ZNF783, YME1L1, NPEPL1, PODNL1, PTMA, CDC42EP1, IVD, SFRP1, TLE4, CCND2, ZNHIT2, DNMT1, IGF1R, RREB1, KCNJ14, ANK1, PLEKHH3, ABCB6, CTNNAL1,
INO80B, LMO4, P2RY13, TAFAZZIN, IMPG2, ARSD, FOXM1, OSBPL7, ATN1, ITCH, EPHX2, SOS2, FERMT2, TJAP1, TXNRD1, NRXN2, IFNAR1, RHOV, ARHGEF12, UBR7, KCNK5, CPD, ATP2B3, PPP1CA, OGT,
KRT4, RBKS, PCBD1, NPRL3, PRPF18, SIGLEC8, TAPBPL, WASHC3, MLEC, SYNRG, DDX60, TCTN1, REEP4, LHCGR, CYP2E1, ZNHIT6, IREB2, CAST, KARS1, HSPG2, ETF1, IFT122, ZNHIT3, ADRA1A

Down-regulated or lower (40):
- GNAI3 (G protein subunit alpha i3)
- CYP2A7 (cytochrome P450 family 2 subfamily A member 7)
- BBX (BBX high mobility group box domain containing)
- HLF (HLF transcription factor, PAR bZIP family member)
- NTRK2 (neurotrophic receptor tyrosine kinase 2)
- BBS7 (Bardet-Biedl syndrome 7)
- EIF2D (eukaryotic translation initiation factor 2D)
- CSPG4 (chondroitin sulfate proteoglycan 4)
- ATP6V0E2 (ATPase H+ transporting V0 subunit e2)
- ATF7IP (activating transcription factor 7 interacting protein)
- CELSR3 (cadherin EGF LAG seven-pass G-type receptor 3)
- CSH1 (chorionic somatomammotropin hormone 1)
- CACNB1 (calcium voltage-gated channel auxiliary subunit beta 1)
- PRB1 (proline rich protein BstNI subfamily 1)
- TSPOAP1 (TSPO associated protein 1)
- DHRS12 (dehydrogenase/reductase 12)
- GH1 (growth hormone 1)
- DOCK5 (dedicator of cytokinesis 5)
- CLDN7 (claudin 7)
- GPATCH8 (G-patch domain containing 8)
- CPS1-IT1 (CPS1 intronic transcript 1)
- AKR1C1 (aldo-keto reductase family 1 member C1)
- CD7 (CD7 molecule)
- CREBBP (CREB binding lysine acetyltransferase)
- C6orf62 (chromosome 6 open reading frame 62)
- CACNA1I (calcium voltage-gated channel subunit alpha1 I)
- DICER1 (dicer 1, ribonuclease III)
- DHRS2 (dehydrogenase/reductase 2)
- ATP7A (ATPase copper transporting alpha)
- GULP1 (GULP PTB domain containing engulfment adaptor 1)
- CHD7 (chromodomain helicase DNA binding protein 7)
- CENPM (centromere protein M)
- ACSBG1 (acyl-CoA synthetase bubblegum family member 1)
- ASAP3 (ArfGAP with SH3 domain, ankyrin repeat and PH domain 3)
- ATG3 (autophagy related 3)
- BABAM2 (BRISC and BRCA1 A complex member 2)
- CLEC4M (C-type lectin domain family 4 member M)
- EDNRB (endothelin receptor type B)
- ARID1A (AT-rich interaction domain 1A)
- CSNK2A1 (casein kinase 2 alpha 1)
